# Chicago Sky Blue 6B-4971

Organism: Homo sapiens
Source: Enrichr library Old CMAP
Set type: genes differentially expressed after treatment with a drug or compound
Resource: http://www.broadinstitute.org/cmap/

Up-regulated or higher (100):
SMARCA2 OGFOD2 CHI3L1 LRP6 NEK9 NDRG2 RETREG1 CYP2A6 AGAP2 ENO3 RND1 RIMS3 FKSG49 TAT POU2F2 BAZ1B PARVA TRIO NMT1 EGFL7 SAMD4A SPHK2 HIP1 NECAB2 SAP30L-AS1
MTCL2 EPM2A AVPR1A HLA-J SIDT2 GLIPR1 EPHA1 TRIM14 CD82 HOMER3 HMOX1 DENND2B GLYR1 AKAP13 BMP4 GAMT NR2F1 PRF1 RBM5 MED16 LTBP2 TENT5C POPDC3 TCF7L2 ZNF609
PDGFA PCNX1 NLE1 PCOTH POLR2J4 SVEP1 BIRC7 WDR33 ARHGEF17 PPP5C NRSN2 WIZ SLC48A1 PIDD1 CCKBR TAF1 EMC3 STS SPARCL1 EXOSC1 SLC2A11 ARAP1 MEGF9 ZBTB14 RARG
S100A2 PTGDS CCNO GUSBP3 LOC100289563 FFAR2 IL17RC AIF1 EMP1 GSTM5 NDUFS8 SLC39A1 KCNH2 UPF3A VWA5A EHD1 PCDHGB5 AKT3 CNTN1 ZFHX4 NKTR PPFIA3 KIAA0319L FN1 FURIN

Down-regulated or lower (100):
- ABCC4 (ATP binding cassette subfamily C member 4 (PEL blood group))
- ARHGDIB (Rho GDP dissociation inhibitor beta)
- ARL15 (ARF like GTPase 15)
- BAHCC1 (BAH domain and coiled-coil containing 1)
- BIRC3 (baculoviral IAP repeat containing 3)
- CCT6B (chaperonin containing TCP1 subunit 6B)
- CHST10 (carbohydrate sulfotransferase 10)
- CLCN2 (chloride voltage-gated channel 2)
- CTSK (cathepsin K)
- CYP26A1 (cytochrome P450 family 26 subfamily A member 1)
- DHDDS (dehydrodolichyl diphosphate synthase subunit)
- DNAJA4 (DnaJ heat shock protein family (Hsp40) member A4)
- DNM1 (dynamin 1)
- DYRK3 (dual specificity tyrosine phosphorylation regulated kinase 3)
- EFNA3 (ephrin A3)
- ELMO3 (engulfment and cell motility 3)
- ENTREP1 (endosomal transmembrane epsin interactor 1)
- ERCC5 (ERCC excision repair 5, endonuclease)
- ETNK2 (ethanolamine kinase 2)
- FBXL2 (F-box and leucine rich repeat protein 2)
- FGD1 (FYVE, RhoGEF and PH domain containing 1)
- FGL1 (fibrinogen like 1)
- FKBP10 (FKBP prolyl isomerase 10)
- FOXN2 (forkhead box N2)
- FPGS (folylpolyglutamate synthase)
- GABRB2 (gamma-aminobutyric acid type A receptor subunit beta2)
- GARRE1 (granule associated Rac and RHOG effector 1)
- GEMIN8 (gem nuclear organelle associated protein 8)
- GNG3 (G protein subunit gamma 3)
- GNG4 (G protein subunit gamma 4)
- GPR157 (G protein-coupled receptor 157)
- H1-3 (H1.3 linker histone, cluster member)
- H2BC11 (H2B clustered histone 11)
- HAMP (hepcidin antimicrobial peptide)
- HSPA1L (heat shock protein family A (Hsp70) member 1 like)
- IFI27 (interferon alpha inducible protein 27)
- IFI6 (interferon alpha inducible protein 6)
- IFNAR1 (interferon alpha and beta receptor subunit 1)
- INCENP (inner centromere protein)
- IRAK4 (interleukin 1 receptor associated kinase 4)
- ISG15 (ISG15 ubiquitin like modifier)
- KCTD7 (potassium channel tetramerization domain containing 7)
- LMO2 (LIM domain only 2)
- LOC100170939
- LOC100272228
- LOC729164
- LOC80054
- MACF1 (microtubule actin crosslinking factor 1)
- MACO1 (macoilin 1)
- METTL16 (methyltransferase 16, RNA N6-adenosine)
- MRPL52 (mitochondrial ribosomal protein L52)
- MYF5 (myogenic factor 5)
- NDUFAF5 (NADH:ubiquinone oxidoreductase complex assembly factor 5)
- NPM3 (nucleophosmin/nucleoplasmin 3)
- NPTX1 (neuronal pentraxin 1)
- NT5DC3 (5'-nucleotidase domain containing 3)
- ONECUT2 (one cut homeobox 2)
- OR12D2 (olfactory receptor family 12 subfamily D member 2)
- PHEX (phosphate regulating endopeptidase X-linked)
- PITX2 (paired like homeodomain 2)
- PLD3 (phospholipase D family member 3)
- PRMT7 (protein arginine methyltransferase 7)
- PRSS53 (serine protease 53)
- PTPRS (protein tyrosine phosphatase receptor type S)
- RAB30 (RAB30, member RAS oncogene family)
- RCBTB2 (RCC1 and BTB domain containing protein 2)
- RNF125 (ring finger protein 125)
- RNF39 (ring finger protein 39)
- RNPEPL1 (arginyl aminopeptidase like 1)
- ROBO3 (roundabout guidance receptor 3)
- RPGRIP1L (RPGRIP1 like)
- SEMA4A (semaphorin 4A)
- SHARPIN (SHANK associated RH domain interactor)
- SLC12A8 (solute carrier family 12 member 8)
- SLC38A12 (solute carrier family 38 member 12)
- SLC68A1 (solute carrier family 68 member 1)
- SLC8B1 (solute carrier family 8 member B1)
- SOX12 (SRY-box transcription factor 12)
- STK16 (serine/threonine kinase 16)
- STX1A (syntaxin 1A)
- STXBP2 (syntaxin binding protein 2)
- SUPT3H (SPT3 homolog, SAGA and STAGA complex component)
- TAF15 (TATA-box binding protein associated factor 15)
- TFAP4 (transcription factor AP-4)
- TRMT2A (tRNA methyltransferase 2A)
- TSGA10 (testis specific 10)
- TSPAN5 (tetraspanin 5)
- TTC17 (tetratricopeptide repeat domain 17)
- TUBA3C (tubulin alpha 3c)
- URGCP (upregulator of cell proliferation)
- USB1 (U6 snRNA biogenesis phosphodiesterase 1)
- WFDC2 (WAP four-disulfide core domain 2)
- ZCWPW1 (zinc finger CW-type and PWWP domain containing 1)
- ZNF134 (zinc finger protein 134)
- ZNF136 (zinc finger protein 136)
- ZNF14 (zinc finger protein 14)
- ZNF205 (zinc finger protein 205)
- ZNF329 (zinc finger protein 329)
- ZNF665 (zinc finger protein 665)
- ZNF862 (zinc finger protein 862)
